CPC008 HCC515 6H-trichostatin a-10.0
Homo sapiens, Enrichr library LINCS L1000 Chem Pert

Set type: genes differentially expressed after treatment with a drug or compound
Resource: https://clue.io/

Up-regulated or higher (112):
ABCA3 ABCA2 ISOC1 FAH NAXD COCH AIMP1 CAPN9 DPT DNMT3L FOSL2 ANKRA2 IGFBP6 MAP3K4 IDE DTNA GRK6 HERC6 POU3F2 VAMP3 KCNQ1 KLK8 ITIH3 DICER1 ARPP19
TMEM97 PATJ DRP2 IGHM DAPK1 ALG8 ABL1 CCND2 APOE CCNA1 SDHAF3 ANGEL2 PPIG CHRNA2 CRISP1 RBM3 ENDOU BNIP3 DSG2 CLEC1B POGLUT2 CRAT CCKBR C9ORF38 ETV2
RIPOR1 CCDC144A GADD45A COPS7B CXCL11 PLS1 CAPG GYG2 DRD1 SOX4 DST ALDH9A1 PLEKHM1 ABRAXAS2 CHRDL1 CAPRIN1 TCP11L1 HTR5A ZNF586 APBA1 ETAA1 DNAH3 CREG1 PTPRC CTNNA1
CRH CDKN2A COL1A1 ARID4B CASQ2 COPS8 CA12 GOLGA1 ELK1 FOXN3 PROS1 CMA1 SLC22A17 ASMTL HAVCR1 CA5BP1 PLPBP IGFBP1 AKR1C2 RETREG2 EXOG TAF7L CEACAM3 AOX1 MLLT11
ARL4D AHCYL2 CCNA2 DAG1 BAX VCAM1 PLAAT2 HES1 ARHGAP28 FBXO24 KIAA0753 C6orf120

Down-regulated or lower (152):
SYDE1, GHITM, JPT2, RRN3, ERAP1, ATP6V1C1, BMP7, TMEM267, ZNHIT2, CD55, FBXO11, AMACR, CCDC121, HFE, FTSJ1, ZNF232, CISD1, API5, SIGLEC7, CASP3, BEND5, B3GALT1, COA1, SLC25A16, NUSAP1,
DNAJC6, C6orf62, ZNF79, FERMT2, ERAP2, DNASE2, FLOT1, COMT, STAT5B, PRDX6, CRHR2, CDHR1, BTBD3, APOB, AP2S1, ELAVL1, HLA-DMA, GABRR2, CACNA1I, CLCNKB, CLDN7, FBXW12, BCAM, ANK1, ZYX,
ATP2A2, ARHGAP25, CASKIN2, GLRX2, CLN3, ZNF787, GLRX, RFX5, AKTIP, PIGV, ASGR1, PLXND1, BBS7, FHL1, AQP1, IFNA2, ESR2, SH3BP5, BCKDK, PC, NRCAM, DIAPH1, DAXX, LIPA, ZNF783,
CD81, EVX1, GAPDH, ACTR2, SMNDC1, CRB1, CASP6, ELN, RBPJ, SGF29, ARFRP1, LINC01565, JMJD6, DDX3X, SHB, NUP93, TUBB6, CBX3, ETF1, PHKB, ARID5B, CGGBP1, DEGS1, H3C8, TCERG1,
BCL10, EDNRA, CDK5RAP3, ERLIN1, ZNHIT3, DNAJC4, ASMT, PCLAF, DKK3, GRIN1, CASK, RAC2, HEG1, TNPO2, MARK1, HADH, ADD3, METRN, FMO2, ADGRE3, BHLHE40, CCDC81, ZBTB35, ATP6V0C, CD24,
GAS8-AS1, ARID1A, ZSCAN12, AKT3, CPNE3, ALX3, ABHD2, AASDHPPT, EMC7, CRYBB1, CEBPE, CYTH1, DMAC2L, XBP1, ADAMTS12, ACTR5, SPTAN1, AP1M2, ALMS1, IL4R, ZNHIT6, MTCL1, CYP2A7P1, ZSCAN16, BIN1,
AMD1, ZZEF1
